trichostatin A-7005
Homo sapiens, Harmonizome dataset CMAP Signatures of Differentially Expressed Genes for Small Molecules

Set type: small molecule perturbation
Association: gene-small molecule associations by differential expression of gene following small molecule perturbation
Measurement: gene expression by microarray

Increased expression (99):
CYP46A1 CDKN2D TUBB2A HSD17B11 NXN CAVIN1 KIAA0513 CYLD STON1 NPC1 TXNIP RUNDC3B RPS6KA5 CD302 ZNF204P PADI3 CDKL3 WDR47 CSRP2 ADD3 DEGS1 DZANK1 GEM BAIAP2 STK17B
OASL RAB40B AKAP12 PDE4DIP SPSB3 CLGN SAT1 TUBA4A ALDOC SELENOP DPYSL4 BNIP3L FSCN1 BMP7 UNC119 GLS PDP1 ADM ACSF2 NME7 ST3GAL5 SNN TMSB15A HEY1 KIF5C
SERPINB5 LIMA1 GRK5 MMD TUFT1 BTN2A2 ULBP2 MLF1 RAB11FIP1 DNAJB4 PPARD DIXDC1 RTN2 GARRE1 GTF2B PRPH SERPINI1 BIK SERPINB9 MXI1 IRF6 PSMB9 GLRX ABHD6 RAI2
CXCR4 CXADR FYN RGL1 PIK3CD STXBP1 NEAT1 ARMCX2 FKBP1B CRISPLD2 SIRT4 MAPRE2 WDR19 EFNB3 MXRA7 DNAJC12 SH3GL3 AHNAK2 RGS2 TNFAIP3 ZCCHC24 SH2B3 ZNF10 DHRS2

Decreased expression (100):
RWDD3, BRINP3, SLC35F2, XBP1, MOCOS, MEPCE, SLC9A2, PHLDA3, YAP1, RABGGTA, SREK1, LOXL1, NRIP1, LRFN4, FJX1, AKAP8, RBM23, SFMBT1, RASGRP1, COA7, SLC25A15, SMAD7, ADGRA3, PRR15L, ZIC1,
LTBR, FOXA1, ADNP, P2RY6, WDR74, AEN, IRX5, KIAA0753, POGK, DNAJC7, NPY1R, MMACHC, CUL1, SUV39H1, PRR7, TRIM16, WDR43, URGCP, GATA3, COIL, MCM9, UBTF, UBL4A, KEAP1, ACKR3,
BAGE, CBFA2T3, EGR3, LMNB1, TRIM8, MACROH2A2, GABPB1, IFNGR2, TRIB3, TSKU, DKK1, TLCD3A, AP5S1, HIRIP3, ARHGEF16, JADE1, TNFRSF1A, CDC50B, UBXN8, LY6G5C, ZHX2, MYC, NCSTN, PPAN, CTCF,
GTF2I, STC2, P2RX5, ST6GALNAC2, ZNF33B, SMYD5, SLTM, C11orf68, CBR3, MLPH, CCDC170, INHBB, IRS1, MSL1, SETD1B, CCND1, CXCL12, FOXC1, TMEM268, LAMA5, LUC7L2, SCAF8, METTL1, ZC3H4, SLC6A14
